Gene set: CPC006 THP1 6H-chr 2797-80.0
Species: Homo sapiens
Database: Enrichr library LINCS L1000 Chem Pert
Set type: genes differentially expressed after treatment with a drug or compound
Resource: https://clue.io/

Up-regulated or higher (98):
ANKRA2, PHKA1, CYP2W1, DPT, AFP, EI24, MYCBP2, NTRK2, GYS1, CCL25, TMEM230, TAF1D, EXOSC4, BMP4, ADCYAP1, APMAP, MEIS3P1, ADCY2, CHRNG, TBC1D1, ADH5, CAPRIN1, H2BC8, TM4SF1, PRR14L,
MAP7D1, MTMR7, ABR, TSKU, CDC14B, HUNK, CCND2, NCR3, NPHP4, FBXL12, ASB4, ATP6V0E1, DUT, BTBD2, FBXO9, PGAM1, ETV2, TRIM13, KBTBD2, ASRGL1, NEU2, COPS8, ATP6AP2, TAF4, HUS1,
ITGA4, CFH, PPFIBP2, MT1G, ETS1, HLA-DRA, ACO2, LSM14A, TXNRD1, AAK1, PPM1H, DNMT1, PPIA, RPAP1, VAMP2, ZNF33B, MARS1, LOC100170939, PNMA2, HLF, AASS, NBR1, DYRK2, MSX1, CDH3,
C2CD5, NOC2L, CAPN10, ARIH1, ENPP1, ACTB, EP300, ARHGEF3, NSUN6, UBQLN2, PDIA5, PKP3, DTL, DNTTIP2, ALPG, CLDN18, FAM149B1, RPS6KB1, HK1, CASKIN2, MAP2K2, ATP2B1, CBLL1

Down-regulated or lower (66):
ACAA1, ANO10, AQP1, ARHGAP15, ARMH3, ASAP3, ATXN7L1, BCAT1, BGN, CACFD1, CACNA1I, CASP6, CASP7, CCND3, CD320, CD8A, CDC25A, CDH19, CHAT, CNOT4, CNPPD1, COG7, COL18A1, CORIN, CRYZL1,
CYP1A1, CYP2C9, DCAF7, DDR1, DEPDC5, DOHH, DPP6, EDNRB, EED, EHD1, EIF1B, EPB41L2, ESRRA, FKBP4, GH1, GMIP, GPR135, GPR65, HLA-B, HMGCR, HNRNPH2, IARS2, IKBKE, ITSN1, MBD2,
MMP1, MRNIP, NIPSNAP2, PAPPA2, PDLIM1, POLR2K, PTK2, PTPRK, QTGAL, RBMS1, SCP2, SINHCAF, SMNDC1, TIMM22, TJP1, VCAN
